CPC001 VCAP 24H-m-3m3fbs-10.0
Homo sapiens, Enrichr library LINCS L1000 Chem Pert

Set type: genes differentially expressed after treatment with a drug or compound
Resource: https://clue.io/

Up-regulated or higher (5):
ADAMTS2 ALDH18A1 CDKN2D CRYZ HCG4

Down-regulated or lower (15):
CRTAP, CD46, MPP3, WSB2, NPEPL1, WNT7A, RPA1, CLCNKB, SOX11, GLO1, ARHGAP28, MVB12B, RAB3GAP2, RREB1, REEP4
